MGS934 Murine age8wk gastroc mdx Galgt2 AAV treated v WT GSE7863
Mus musculus, Enrichr library SysMyo Muscle Gene Sets

Study: GSE7863
Set type: genes differentially expressed in disease samples or models against controls
Resource: http://sys-myo.rhcloud.com/

Down-regulated or lower (22):
- 5930409G06Rik (RIKEN cDNA 5930409G06 gene)
- AI464131
- Asb2 (ankyrin repeat and SOCS box-containing 2)
- Brinp3 (bone morphogenetic protein/retinoic acid inducible neural specific 3)
- Cd28 (CD28 antigen)
- Chuk (conserved helix-loop-helix ubiquitous kinase)
- Defb41 (defensin beta 41)
- Eif4ebp2 (eukaryotic translation initiation factor 4E binding protein 2)
- Fam20a (FAM20A, golgi associated secretory pathway pseudokinase)
- Gem (GTP binding protein overexpressed in skeletal muscle)
- Grem1 (gremlin 1, DAN family BMP antagonist)
- Hddc3 (HD domain containing 3)
- Hhip (Hedgehog-interacting protein)
- Ifi202b (interferon activated gene 202B)
- Nr4a2 (nuclear receptor subfamily 4, group A, member 2)
- Paip1 (polyadenylate binding protein-interacting protein 1)
- Pkdcc (protein kinase domain containing, cytoplasmic)
- Ptgis (prostaglandin I2 (prostacyclin) synthase)
- Rnf11 (ring finger protein 11)
- Smyd4 (SET and MYND domain containing 4)
- Trappc2b (trafficking protein particle complex 2B)
- Xist (inactive X specific transcripts)
